TBK1_druginhibition_188_GSE53658
Homo sapiens, Enrichr library Kinase Perturbations from GEO

Study: GSE53658
Set type: genes differentially expressed after knockdown, knockout, mutation or overexpression of the named gene
Resource: http://www.ncbi.nlm.nih.gov/geo/

Up-regulated or higher (300):
VCY1B CAPN3 SENP5 SOCS5 ZNF18 DPY19L4 SLC15A1 PARD6A CA7 CCDC85A CNST PTCHD1 STAU1 ESAM MIR204 PTGS2 LPCAT2 ZNF22 MED15 RAX2 KIAA1328 ZSCAN20 RASGRP2 DDX19A DHRS2
N4BP2L2 ZNF236 CLEC4A CNTNAP2 ZNF324 SLC35A5 AFTPH ACTRT3 TACC3 ENTR1 KLHL5 ABCA5 SLCO1B3 LEPR MAGEB10 PPP1R35 AK9 TBC1D32 METTL17 RSPH4A SGK1 RFESD PTCHD4 NKPD1 JARID2
VPS13A GOT2 FTCD ZSCAN25 SERTAD1 CCNT2 SBF2 KLHDC7B ZNF280C PRRG2 PITX2 BRD7 IP6K1 ZNF217 PLPPR4 CYP4F2 RGS17 NDOR1 RAPH1 ESRP2 PSMG3-AS1 SLC1A3 CR1 TAPT1 RPE65
MIER1 KCNH2 SNORA40 ABHD16B C2CD5 ROCK1P1 PABPC4L CHMP1B ISCA1 PHACTR4 SCLT1 FAT4 ZBTB26 HS3ST5 SNAPC3 LEAP2 APOL1 RGPD1 PACRG PPP1R15A MYO15B USP37 SSC5D OR2F2 GAGE12D
ADH7 TRIM59 PEX5L HBS1L NFATC2 DCN KIAA0319 MYT1L CDKN2B KCNK6 PAIP2 FBXO47 IL12A ABCC5 PCLO KRT17P5 DPT SELENOK TM4SF18 RFX2 MFSD6 FLYWCH1 SPP1 OR4L1 ZMIZ2
CRCP FKTN TSC1 AGL RASGRF1 TMEM25 SPACA6 CFAP206 COX11 HMGCLL1 H2BC21 AIPL1 TAF13 ASPNAT CHD9 MIR548I2 HOXA5 PRP4K SNORD18A KIR2DL5B ATP6V0A1 ZNF397 TMEM126B GEMIN7 SLIRP-OT1
CYTH2 ZUP1 CCNA1 SNRNP48 SNORD116-4 NCOA1 EPHA3 SGO2 MZF1 KMT2E TPST2 EFR3A KRTAP10-4 BEND7 TRADD HNRNPKP3 SEMA3A GOLGA6B KCNJ8 RASA4 SDHAP2 SRGAP3 BIRC3 LUC7L RIPOR3
PAWR CEP170 ZNF385B DIRC3 RPRD2 ALG11 RAB9B EMC3 GRK5 FOXA2 ODAM HOPX ZNF302 TMEM116 SOCS4 SKAP1 PTPRR SLC25A37 VAV1 VPS9D1 PAX3 MIR26A1 NR5A2 WIPI2 NRG4
GLIS3 CLK3 CCNJL MBD1 GHRLOS IRF6 POC5 ESCO1 ZDHHC11 ELOVL4 OSBPL6 MEGF9 KBTBD2 ETFDH ABCA7 ALPK1 ATF2 KCNC2 CTCFL NFKBIA CORT FBXO10 ETNPPL SHBG OR5A1
AKAP13 FBXW5 GAN LINC02817 ZNF626 FA2H SEC24C PAF1 CCL2 SMCR5 ZNF536 CT45A5 PPP2R2B DEPDC1 CA5A SGPP2 VAV3 SLC46A1 ZNF19 ANKRD2 HTN3 CIART FCGR1BP CARD8 AASDH
HOXC6 BIRC2 HERC4 VGLL2 KCNJ11 KLRD1 RIPPLY2 MBNL2 CHRM3 KIF24 ZSWIM8 HINFP ANKRD18A SPRR2B KCNA6 XK RBMS3 TP53INP2 POMZP3 MSTN ZBED4 KCND1 GABPB2 GRIPAP1 CYYR1
RERE LEFTY1 AEBP1 ORMDL3 C2orf42 GPR155 TBC1D31 SMAD2 FADS3 STX16 PLCL2 HM13 NPBWR2 MIR2113 LINGO2 L1CAM EPS8 GALNT3 NAV2 GPR179 HRH3 TSPYL2 GPX5 EFNB2 ADAM18

Down-regulated or lower (300):
NKX1-2 FLT4 VPS37D ERLIN2 MIR199A2 LDHD NXPH4 IFNA13 PYCR2 DOK6 IL17D ETFB CNTF PTTG2 ZDHHC22 ANXA7 MOGAT1 KCNK18 TMEM221 CCNE1 STAT6 WNT2B GMFG GEMIN8P4 NR1H4
NBN ALKAL2 TRMT10B MGAT4B ULK4 CUL4A IL17C GASK1A PSMG4 BCAN ALDH1A3 CYLC1 GINS3 NXPE4 CCDC144CP PABIR3 CTSG CD200 SNRNP35 RPA1 CACYBP TMEM253 SLC16A2 PDGFA RELA
WDR4 AADACP1 ZNF16 UBE2I CATSPER2P1 IRS4 NECAB3 SLC11A2 RERGL ZNF662 GTF2H5 PGM5 PRSS38 ITGAV ASCL3 MARVELD3 LHFPL4 BOLA3 OAS2 MSN SNORD45A CRTAP EYA3 MYF6 H1-4
FAHD2A CPB1 SLC26A8 AADACL3 IFT88 USP4 PNKD FAM86C2P SPOPL TARDBP SURF6 LECT2 TMEM14C MFAP3L PSIP1 ABHD12 VPS25 PARN CSF3 PLXNA2 NR2E3 KLHL17 ANKRD16 RBPMS2 GNGT2
VPS52 IGF2BP2-AS1 DARS1 KLHL35 HGH1 KRTAP10-9 NME8 PROM1 IRF8 AVP SNRNP200 SOS2 SMIM15 MMP28 ISG20 GRM6 LOXL4 DNAJC17 HACL1 TRMT9B CADPS TBX1 TNFRSF10A TIFAB PCSK6
MUC16 IPO8 LY6G6D PGK2 QDPR NME2 SDR9C7 CPA5 SYCE1L NUFIP1 PCYT1A GIMAP4 ANP32B IMMT F2R DNAH14 MIR1277 OR10A4 C2orf78 ADGRG4 SPAG8 SYCE1 RFTN1 TCHH GALR3
PDILT PNPLA5 CARD17P LCE1E CT47A7 CCDC121 CLIC6 DIAPH2 NPHP1 KDSR PEX26 THOC3 LRRC8E HDAC5 DHODH SUOX CCR3 AIG1 RPL5 NXPH1 CTNND1 ARHGAP27 FCGR2A TBC1D3P1-DHX40P1 OR4Q3
ATRAID FIZ1 PSMB6 GPR3 TIMP3 MRGPRD VAPB KAZN KBTBD4 GSTO2 KRTAP19-3 EEF1B2 PAOX SNORA3A GPN1 SMC6 KAT5 POLR3G NFE2L3 ELP6 GTPBP10 SKP2 MIR649 PFN2 CLVS1
SUCLG2 MIR1208 CALB2 TRAPPC4 MEIS3 ZNF517 URAHP HBB OPN1LW MRAP LRRC71 GPR174 RTP2 ALDH3B2 FGF18 UBA1 TSPAN19 MRPL23 RRP7A FBXO32 SLC9B1 LRIT1 KRT77 SPTBN2 KCNRG
SRA1 UGT2A3 SNORD116-27 TXK ZNF415 PIK3IP1 EPYC BST2 PGA5 LXN CLNS1A PMS2 GLIPR1 TTTY2B FUT8-AS1 ACOD1 CIB4 EXOSC5 KNOP1 H2AC16 S1PR4 GCSH TMEM35A FAAP100 GPR31
DPP3 OR6C70 ANO3 ELOVL3 MFAP4 KRT26 LOC101928438 TBCA CAMK4 SMIM11 NECTIN1 PIM3 TMEM164 TERB2 MICOS10 PRELID3B PTP4A3 KRTAP10-1 CHCHD7 LINC02694 BABAM2 NDUFS2 H3-3B BTBD16 OGFOD3
MCM2 FTH1 SRBD1 APCDD1L KCNS2 CARD10 OR9Q2 TMEM50A MIR544A GZMK FGFR3 GOLIM4 ADAMTSL1 UQCC5 ZNF157 PLXNB2 AAGAB H2BC9 CD4 SHOX2 OR4C12 HIPK2 TMPRSS3 PKP1 INPP5A
